BRD-K79254416_decitabine_A549_24_h_3.33_um
Homo sapiens, Harmonizome dataset LINCS L1000 CMAP Signatures of Differentially Expressed Genes for Small Molecules

Set type: small molecule perturbation
Association: gene-small molecule associations by differential expression of gene following small molecule perturbation
Measurement: gene expression by L1000 assay

Increased expression (6):
ACTA2 ATF5 CDKN1A CTTN MREG THBS1

Decreased expression (11):
IMPA2, 1060P11.3, TFPI, GALNT7, SOD2, PTCH1, RETREG1, DAPK1, ALOX5AP, TNFSF10, TCN1
